# CPC008 HT29 6H-BRD-K01896723-10.0

Organism: Homo sapiens
Source: Enrichr library LINCS L1000 Chem Pert
Set type: genes differentially expressed after treatment with a drug or compound
Resource: https://clue.io/

Up-regulated or higher (64):
- AGER (advanced glycosylation end-product specific receptor)
- AHCYL2 (adenosylhomocysteinase like 2)
- ALDH1A3 (aldehyde dehydrogenase 1 family member A3)
- APAF1 (apoptotic peptidase activating factor 1)
- APOA1 (apolipoprotein A1)
- ASS1 (argininosuccinate synthase 1)
- ATF7IP (activating transcription factor 7 interacting protein)
- ATP6V0A1 (ATPase H+ transporting V0 subunit a1)
- BBIP1 (BBSome interacting protein 1)
- C2CD2L (C2CD2 like)
- C6orf120 (chromosome 6 open reading frame 120)
- CAPN9 (calpain 9)
- CARMIL1 (capping protein regulator and myosin 1 linker 1)
- CASQ2 (calsequestrin 2)
- CCL4 (C-C motif chemokine ligand 4)
- CCND2 (cyclin D2)
- CD44 (CD44 molecule (IN blood group))
- CDH6 (cadherin 6)
- CDV3 (CDV3 homolog)
- CHAD (chondroadherin)
- CHCHD7 (coiled-coil-helix-coiled-coil-helix domain containing 7)
- CHRNA2 (cholinergic receptor nicotinic alpha 2 subunit)
- CNOT8 (CCR4-NOT transcription complex subunit 8)
- COCH (cochlin)
- DECR2 (2,4-dienoyl-CoA reductase 2)
- DICER1 (dicer 1, ribonuclease III)
- DMWD (DM1 locus, WD repeat containing)
- DOCK9 (dedicator of cytokinesis 9)
- DPT (dermatopontin)
- EID1 (EP300 interacting inhibitor of differentiation 1)
- EPOR (erythropoietin receptor)
- ERG (ETS transcription factor ERG)
- FBXL8 (F-box and leucine rich repeat protein 8)
- GYG1 (glycogenin 1)
- GYG2 (glycogenin 2)
- HCRTR2 (hypocretin receptor 2)
- IER3IP1 (immediate early response 3 interacting protein 1)
- IFI44L (interferon induced protein 44 like)
- IGF2R (insulin like growth factor 2 receptor)
- IGFALS (insulin like growth factor binding protein acid labile subunit)
- IL6ST (interleukin 6 cytokine family signal transducer)
- ING1 (inhibitor of growth family member 1)
- ITGA2B (integrin subunit alpha 2b)
- KAZN (kazrin, periplakin interacting protein)
- LILRB3 (leukocyte immunoglobulin like receptor B3)
- NPY (neuropeptide Y)
- NR3C1 (nuclear receptor subfamily 3 group C member 1)
- NR3C2 (nuclear receptor subfamily 3 group C member 2)
- NRP1 (neuropilin 1)
- NUDT21 (nudix hydrolase 21)
- NVL (nuclear VCP like)
- OLFML2B (olfactomedin like 2B)
- PAX8 (paired box 8)
- PHC1 (polyhomeotic homolog 1)
- RADX (RPA1 related single stranded DNA binding protein, X-linked)
- TANK (TRAF family member associated NFKB activator)
- TCF12 (transcription factor 12)
- TGFB2 (transforming growth factor beta 2)
- TIMM44 (translocase of inner mitochondrial membrane 44)
- TMEM156 (transmembrane protein 156)
- TRPM3 (transient receptor potential cation channel subfamily M member 3)
- UTP14A (UTP14A small subunit processome component)
- ZNF148 (zinc finger protein 148)
- ZNF512B (zinc finger protein 512B)

Down-regulated or lower (148):
- HSPH1 (heat shock protein family H (Hsp110) member 1)
- TOMM70 (translocase of outer mitochondrial membrane 70)
- NALF2 (NALCN channel auxiliary factor 2)
- CUL4B (cullin 4B)
- MAP3K4 (mitogen-activated protein kinase kinase kinase 4)
- NPRL2 (NPR2 like, GATOR1 complex subunit)
- GUCA1A (guanylate cyclase activator 1A)
- COPS7A (COP9 signalosome subunit 7A)
- CYP27B1 (cytochrome P450 family 27 subfamily B member 1)
- ZNF586 (zinc finger protein 586)
- PRPF31 (pre-mRNA processing factor 31)
- ICAM1 (intercellular adhesion molecule 1)
- AUP1 (AUP1 lipid droplet regulating VLDL assembly factor)
- CD81 (CD81 molecule)
- HEG1 (heart development protein with EGF like domains 1)
- COL9A2 (collagen type IX alpha 2 chain)
- MELK (maternal embryonic leucine zipper kinase)
- PLCB3 (phospholipase C beta 3)
- IPO9 (importin 9)
- ALX3 (ALX homeobox 3)
- LIPA (lipase A, lysosomal acid type)
- HOXD10 (homeobox D10)
- ANXA5 (annexin A5)
- ENTREP3 (endosomal transmembrane epsin interactor 3)
- CASP3 (caspase 3)
- GNA12 (G protein subunit alpha 12)
- CYBB (cytochrome b-245 beta chain)
- DERA (deoxyribose-phosphate aldolase)
- PTK2B (protein tyrosine kinase 2 beta)
- C12orf43 (chromosome 12 open reading frame 43)
- HDAC6 (histone deacetylase 6)
- ADCY10 (adenylate cyclase 10)
- HROB (homologous recombination factor with OB-fold)
- CNIH1 (cornichon family member 1)
- ATP8B4 (ATPase phospholipid transporting 8B4 (putative))
- ATP2C1 (ATPase secretory pathway Ca2+ transporting 1)
- HTATSF1 (HIV-1 Tat specific factor 1)
- CYP7B1 (cytochrome P450 family 7 subfamily B member 1)
- METRN (meteorin, glial cell differentiation regulator)
- AURKA (aurora kinase A)
- CCDC15 (coiled-coil domain containing 15)
- NNT (nicotinamide nucleotide transhydrogenase)
- CYLD (CYLD lysine 63 deubiquitinase)
- KLHL21 (kelch like family member 21)
- GNPDA1 (glucosamine-6-phosphate deaminase 1)
- CDK1 (cyclin dependent kinase 1)
- OXA1L (OXA1L mitochondrial inner membrane insertase)
- EML3 (EMAP like 3)
- AK2 (adenylate kinase 2)
- MTCL1 (microtubule crosslinking factor 1)
- PCM1 (pericentriolar material 1)
- ARID5B (AT-rich interaction domain 5B)
- ELAC1 (elaC ribonuclease Z 1)
- DCAF8 (DDB1 and CUL4 associated factor 8)
- DDX19A (DEAD-box helicase 19A)
- CD63 (CD63 molecule)
- EED (embryonic ectoderm development)
- ARHGAP25 (Rho GTPase activating protein 25)
- AIP (AHR interacting HSP90 co-chaperone)
- DAXX (death domain associated protein)
- ICAM3 (intercellular adhesion molecule 3)
- C6orf120 (chromosome 6 open reading frame 120)
- LDLRAD4 (low density lipoprotein receptor class A domain containing 4)
- CHIC2 (cysteine rich hydrophobic domain 2)
- GALNT7 (polypeptide N-acetylgalactosaminyltransferase 7)
- FKBP4 (FKBP prolyl isomerase 4)
- DR1 (down-regulator of transcription 1)
- ABCF1 (ATP binding cassette subfamily F member 1)
- EDA (ectodysplasin A)
- DICER1 (dicer 1, ribonuclease III)
- AMDHD2 (amidohydrolase domain containing 2)
- EDNRB (endothelin receptor type B)
- GJB1 (gap junction protein beta 1)
- FKSG49 (hepatocellular carcinoma-associated antigen HCA25b)
- GLYR1 (glyoxylate reductase 1 homolog)
- EIF2B1 (eukaryotic translation initiation factor 2B subunit alpha)
- FUBP3 (far upstream element binding protein 3)
- STAT5B (signal transducer and activator of transcription 5B)
- IQGAP1 (IQ motif containing GTPase activating protein 1)
- CBR3 (carbonyl reductase 3)
- GDNF (glial cell derived neurotrophic factor)
- KIF14 (kinesin family member 14)
- MAP2K5 (mitogen-activated protein kinase kinase 5)
- PSMD2 (proteasome 26S subunit ubiquitin receptor, non-ATPase 2)
- AKAP13 (A-kinase anchoring protein 13)
- GGA2 (golgi associated, gamma adaptin ear containing, ARF binding protein 2)
- CLN3 (CLN3 lysosomal/endosomal transmembrane protein, battenin)
- DEPDC5 (DEP domain containing 5, GATOR1 subcomplex subunit)
- TASOR2 (transcription activation suppressor family member 2)
- CAPRIN1 (cell cycle associated protein 1)
- ATG4B (autophagy related 4B cysteine peptidase)
- JMJD6 (jumonji domain containing 6, arginine demethylase and lysine hydroxylase)
- AUH (AU RNA binding methylglutaconyl-CoA hydratase)
- JADE2 (jade family PHD finger 2)
- B4GALT1 (beta-1,4-galactosyltransferase 1)
- SMNDC1 (survival motor neuron domain containing 1)
- GRB10 (growth factor receptor bound protein 10)
- CA4 (carbonic anhydrase 4)
- HLA-C (major histocompatibility complex, class I, C)
- ARHGAP28 (Rho GTPase activating protein 28)
- FBXO9 (F-box protein 9)
- TP53BP1 (tumor protein p53 binding protein 1)
- AQP1 (aquaporin 1 (Colton blood group))
- CASKIN2 (CASK interacting protein 2)
- CDH1 (cadherin 1)
- MNAT1 (MNAT1 component of CDK activating kinase)
- NUDT21 (nudix hydrolase 21)
- GRIK1 (glutamate ionotropic receptor kainate type subunit 1)
- FOLR1 (folate receptor alpha)
- DDIT4 (DNA damage inducible transcript 4)
- HIF1AN (hypoxia inducible factor 1 subunit alpha inhibitor)
- ABCA5 (ATP binding cassette subfamily A member 5)
- DPP6 (dipeptidyl peptidase like 6)
- CD180 (CD180 molecule)
- IGSF9B (immunoglobulin superfamily member 9B)
- SKIC2 (SKI2 subunit of superkiller complex)
- IARS2 (isoleucyl-tRNA synthetase 2, mitochondrial)
- GPX7 (glutathione peroxidase 7)
- SH3BP5 (SH3 domain binding protein 5)
- CRIM1 (cysteine rich transmembrane BMP regulator 1)
- DMAC2L (distal membrane arm assembly component 2 like)
- RPN1 (ribophorin I)
- AICDA (activation induced cytidine deaminase)
- PRR15L (proline rich 15 like)
- BMP15 (bone morphogenetic protein 15)
- EGFR (epidermal growth factor receptor)
- FTCD (formimidoyltransferase cyclodeaminase)
- ABCA1 (ATP binding cassette subfamily A member 1)
- DENND1C (DENN domain containing 1C)
- HFE (homeostatic iron regulator)
- ANGPTL2 (angiopoietin like 2)
- CAMK2B (calcium/calmodulin dependent protein kinase II beta)
- CTRL (chymotrypsin like)
- SLC25A14 (solute carrier family 25 member 14)
- CHI3L1 (chitinase 3 like 1)
- DNALI1 (dynein axonemal light intermediate chain 1)
- CA12 (carbonic anhydrase 12)
- CCDC40 (coiled-coil domain 40 molecular ruler complex subunit)
- BNC2 (basonuclin zinc finger protein 2)
- ARHGAP32 (Rho GTPase activating protein 32)
- DLEU1 (deleted in lymphocytic leukemia 1)
- CCT6B (chaperonin containing TCP1 subunit 6B)
- ARHGEF7 (Rho guanine nucleotide exchange factor 7)
- PSMD10 (proteasome 26S subunit, non-ATPase 10)
- BSPRY (B-box and SPRY domain containing)
- BAD (BCL2 associated agonist of cell death)
- USP14 (ubiquitin specific peptidase 14)
- RAB3GAP1 (RAB3 GTPase activating protein catalytic subunit 1)
